Organism: Homo sapiens
Source: Enrichr library LINCS L1000 Chem Pert
Set type: genes differentially expressed after treatment with a drug or compound
Resource: https://clue.io/

Up-regulated or higher (137):
- AAGAB (alpha and gamma adaptin binding protein)
- ABCC5 (ATP binding cassette subfamily C member 5)
- ACAA2 (acetyl-CoA acyltransferase 2)
- ACSL1 (acyl-CoA synthetase long chain family member 1)
- ADAM8 (ADAM metallopeptidase domain 8)
- ADAT1 (adenosine deaminase tRNA specific 1)
- ADCYAP1 (adenylate cyclase activating polypeptide 1)
- ADGRG1 (adhesion G protein-coupled receptor G1)
- ADH5 (alcohol dehydrogenase 5 (class III), chi polypeptide)
- AFTPH (aftiphilin)
- AGO2 (argonaute RISC catalytic component 2)
- AK2 (adenylate kinase 2)
- AKR1B1 (aldo-keto reductase family 1 member B)
- AKR1C3 (aldo-keto reductase family 1 member C3)
- ALDH18A1 (aldehyde dehydrogenase 18 family member A1)
- ALDH6A1 (aldehyde dehydrogenase 6 family member A1)
- ALOX5AP (arachidonate 5-lipoxygenase activating protein)
- ANKRA2 (ankyrin repeat family A member 2)
- APBB2 (amyloid beta precursor protein binding family B member 2)
- APOC4 (apolipoprotein C4)
- APOE (apolipoprotein E)
- APOOL (apolipoprotein O like)
- APPBP2 (amyloid beta precursor protein binding protein 2)
- AQP1 (aquaporin 1 (Colton blood group))
- AQP8 (aquaporin 8)
- ARID5B (AT-rich interaction domain 5B)
- ASGR2 (asialoglycoprotein receptor 2)
- ASH1L (ASH1 like histone lysine methyltransferase)
- ATF1 (activating transcription factor 1)
- ATN1 (atrophin 1)
- ATP11A (ATPase phospholipid transporting 11A)
- ATP1B1 (ATPase Na+/K+ transporting subunit beta 1)
- ATP2B3 (ATPase plasma membrane Ca2+ transporting 3)
- ATP5F1D (ATP synthase F1 subunit delta)
- ATP6V0B (ATPase H+ transporting V0 subunit b)
- BCKDK (branched chain keto acid dehydrogenase kinase)
- BCL10 (BCL10 immune signaling adaptor)
- BMP3 (bone morphogenetic protein 3)
- BNIP3L (BCL2 interacting protein 3 like)
- BRCA2 (BRCA2 DNA repair associated)
- CACNG4 (calcium voltage-gated channel auxiliary subunit gamma 4)
- CACNG5 (calcium voltage-gated channel auxiliary subunit gamma 5)
- CALHM2 (calcium homeostasis modulator family member 2)
- CAPN9 (calpain 9)
- CASP10 (caspase 10)
- CAV2 (caveolin 2)
- CCHCR1 (coiled-coil alpha-helical rod protein 1)
- CDC14A (cell division cycle 14A)
- CDC14B (cell division cycle 14B)
- CDC20 (cell division cycle 20)
- CDHR1 (cadherin related family member 1)
- CDK16 (cyclin dependent kinase 16)
- CEP68 (centrosomal protein 68)
- CEP72 (centrosomal protein 72)
- CEP97 (centrosomal protein 97)
- CFH (complement factor H)
- CHMP1B (charged multivesicular body protein 1B)
- CHRM2 (cholinergic receptor muscarinic 2)
- CLDN7 (claudin 7)
- CLU (clusterin)
- CNPY4 (canopy FGF signaling regulator 4)
- COIL (coilin)
- COL10A1 (collagen type X alpha 1 chain)
- COMMD8 (COMM domain containing 8)
- CT62 (cancer/testis associated 62)
- CTBP2 (C-terminal binding protein 2)
- CTSS (cathepsin S)
- CTTN (cortactin)
- CYP3A43 (cytochrome P450 family 3 subfamily A member 43)
- DCTD (dCMP deaminase)
- DIAPH1 (diaphanous related formin 1)
- DNAJC6 (DnaJ heat shock protein family (Hsp40) member C6)
- DNTTIP2 (deoxynucleotidyltransferase terminal interacting protein 2)
- DPM2 (dolichyl-phosphate mannosyltransferase subunit 2, regulatory)
- DSG2 (desmoglein 2)
- DTL (denticleless E3 ubiquitin protein ligase adapter)
- EDEM3 (ER degradation enhancing alpha-mannosidase like protein 3)
- EDRF1 (erythroid differentiation regulatory factor 1)
- EHD1 (EH domain containing 1)
- EMC7 (ER membrane protein complex subunit 7)
- ENSA (endosulfine alpha)
- ERBB3 (erb-b2 receptor tyrosine kinase 3)
- ERLIN1 (ER lipid raft associated 1)
- FAM149B1 (family with sequence similarity 149 member B1)
- FOXC2 (forkhead box C2)
- FTSJ1 (FtsJ RNA 2'-O-methyltransferase 1)
- GAA (alpha glucosidase)
- GATA2 (GATA binding protein 2)
- GYS1 (glycogen synthase 1)
- H3C3 (H3 clustered histone 3)
- HADHA (hydroxyacyl-CoA dehydrogenase trifunctional multienzyme complex subunit alpha)
- HAX1 (HCLS1 associated protein X-1)
- HEMK1 (HemK methyltransferase 1, mitochondrial release factors N(5)-glutamine)
- HMX1 (H6 family homeobox 1)
- HNRNPAB (heterogeneous nuclear ribonucleoprotein A/B)
- HNRNPH3 (heterogeneous nuclear ribonucleoprotein H3)
- HOMER2 (homer scaffold protein 2)
- HRC (histidine rich calcium binding protein)
- HTR5A (5-hydroxytryptamine receptor 5A)
- IDUA (alpha-L-iduronidase)
- ITGA2B (integrin subunit alpha 2b)
- ITM2B (integral membrane protein 2B)
- JPT2 (Jupiter microtubule associated homolog 2)
- KCNJ1 (potassium inwardly rectifying channel subfamily J member 1)
- KIF18B (kinesin family member 18B)
- KIRREL1 (kirre like nephrin family adhesion molecule 1)
- LHPP (phospholysine phosphohistidine inorganic pyrophosphate phosphatase)
- MELK (maternal embryonic leucine zipper kinase)
- MIA2 (MIA SH3 domain ER export factor 2)
- NOS3 (nitric oxide synthase 3)
- NRF1 (nuclear respiratory factor 1)
- NTRK2 (neurotrophic receptor tyrosine kinase 2)
- PDE4DIP (phosphodiesterase 4D interacting protein)
- PKP3 (plakophilin 3)
- PMAIP1 (phorbol-12-myristate-13-acetate-induced protein 1)
- PRKCH (protein kinase C eta)
- PRPF18 (pre-mRNA processing factor 18)
- PSMD9 (proteasome 26S subunit, non-ATPase 9)
- PTGDR (prostaglandin D2 receptor)
- PTK2B (protein tyrosine kinase 2 beta)
- PUF60 (poly(U) binding splicing factor 60)
- RAP1GAP (RAP1 GTPase activating protein)
- RNH1 (ribonuclease/angiogenin inhibitor 1)
- RSU1 (Ras suppressor protein 1)
- SMC1A (structural maintenance of chromosomes 1A)
- SNHG32 (small nucleolar RNA host gene 32)
- STIMATE (STIM activating enhancer)
- STX1A (syntaxin 1A)
- SYK (spleen associated tyrosine kinase)
- SYNE2 (spectrin repeat containing nuclear envelope protein 2)
- TBC1D1 (TBC1 domain family member 1)
- TCERG1 (transcription elongation regulator 1)
- TNK2 (tyrosine kinase non receptor 2)
- TP53 (tumor protein p53)
- TSC22D3 (TSC22 domain family member 3)
- UBE2J1 (ubiquitin conjugating enzyme E2 J1)
- XRCC4 (X-ray repair cross complementing 4)

Down-regulated or lower (75):
GH1, RAB11FIP2, DNAH17, CD33, ICAM3, PRCP, CCDC59, CABIN1, MICALL1, ZNF787, APBA1, COG7, LOC100499177, GATA3, CARHSP1, DICER1, LGR4, AGPAT1, GART, EXTL3, TPD52L2, MBNL1, ARPC2, IL16, TNIP1,
AOX1, KRT13, KRT12, LINC00652, DPP6, CPEB1, HAND2, EFCAB14, PSG3, ATP6V0E1, GAD1, CDADC1, COBLL1, AP3S2, MBD2, FLI1, CORIN, PRKACA, EXTL1, DHRS2, DTNA, C6orf62, NOLC1, ADRA1A, CCNC,
PSMG1, RAI14, PRR16, SMNDC1, MRPL19, QTGAL, RRN3, ADAM17, ARID4B, ASPN, ACSBG1, CEP135, ABHD2, MLNR, SLC38A6, FLNB, NRAS, NRIP3, KIAA0319L, ECPAS, TMEM242, SLC7A6, CCHCR1, C22orf31, LPGAT1

Gene list: CPC006 SKM1 6H-BRD-K37865504-10.0
